Organism: Homo sapiens
Source: Harmonizome dataset Tahoe Therapeutics Tahoe 100M Perturbation Atlas
Set type: drug perturbation
Association: gene-drug perturbation associations by differential expression of gene following drug perturbation
Measurement: gene expression by RNA-seq

Increased expression (100):
HSP90AB1, MYH9, RAD51B, PABPC1, TPM2, RPL3, TPM3, RPS12, HSPD1, ANKRD36, PRELID2, PNN, TPI1, HNRNPA1, FNDC3B, SYNE2, ANP32E, HNRNPH1, SYNCRIP, HNRNPA2B1, XPOT, KCNMA1, ENO1, PTMA, CEP250,
GBE1, NFE2L1, MYL6, SET, HDGF, NFIA, CPNE1, HYOU1, RPL23, POLR2B, PCBP2, ARGLU1, MSN, NUP58, DNAJC5, STMN1, NUMA1, MDM2, RPS27, DSPP, SRRM1, TNIP1, HUWE1, MSH6, FLNB,
OGT, TFG, HNRNPU, HNRNPH3, PARD3, SRRM2, YWHAG, LUZP1, RPL35A, HNRNPA3, YWHAE, RPS15A, EEF1G, SPPL3, YES1, PTMS, UBR5, SRSF11, EIF1, PRPF8, RAD23B, ERH, RPL21, CPSF6, SRSF5,
NCOR2, PLEC, FMNL2, CEP70, MAP1B, ENAH, PPP3R1, MKRN1, BNIP3, RNF145, KMT2E, EIF4B, WDFY3, FKBP4, NDUFS4, EIF3A, HPS5, HSPA9, CAMTA1, MIER1, PRRC2C, SESN2, TSR1, NCAPG2, MAT2A

Decreased expression (100):
- GAPDH (glyceraldehyde-3-phosphate dehydrogenase)
- TFPI2 (tissue factor pathway inhibitor 2)
- AKAP12 (A-kinase anchoring protein 12)
- YBX3 (Y-box binding protein 3)
- HSPA5 (heat shock protein family A (Hsp70) member 5)
- USP34 (ubiquitin specific peptidase 34)
- SLC2A3 (solute carrier family 2 member 3)
- ATP11A (ATPase phospholipid transporting 11A)
- ACTG1 (actin gamma 1)
- NF1 (neurofibromin 1)
- DDX5 (DEAD-box helicase 5)
- RAB7A (RAB7A, member RAS oncogene family)
- CCND2 (cyclin D2)
- IGF2BP3 (insulin like growth factor 2 mRNA binding protein 3)
- ACTR2 (actin related protein 2)
- GRAMD1B (GRAM domain containing 1B)
- ASH1L (ASH1 like histone lysine methyltransferase)
- ELL2 (elongation factor for RNA polymerase II 2)
- KPNA4 (karyopherin subunit alpha 4)
- TRIP12 (thyroid hormone receptor interactor 12)
- VIM (vimentin)
- TM4SF1 (transmembrane 4 L six family member 1)
- EGR1 (early growth response 1)
- OSMR (oncostatin M receptor)
- KTN1 (kinectin 1)
- TAOK1 (TAO kinase 1)
- TRIO (trio Rho guanine nucleotide exchange factor)
- PARP14 (poly(ADP-ribose) polymerase family member 14)
- HERC4 (HECT and RLD domain containing E3 ubiquitin protein ligase 4)
- CNOT4 (CCR4-NOT transcription complex subunit 4)
- ATF6 (activating transcription factor 6)
- NIPBL (NIPBL cohesin loading factor)
- RPL38 (ribosomal protein L38)
- NABP1 (nucleic acid binding protein 1)
- EIF2AK2 (eukaryotic translation initiation factor 2 alpha kinase 2)
- UBC (ubiquitin C)
- TAS2R14 (taste 2 receptor member 14)
- BSG (basigin (Ok blood group))
- PLCB4 (phospholipase C beta 4)
- ARIH1 (ariadne RBR E3 ubiquitin protein ligase 1)
- TAX1BP1 (Tax1 binding protein 1)
- GOLGB1 (golgin B1)
- RBM39 (RNA binding motif protein 39)
- ITGA2 (integrin subunit alpha 2)
- AP3B1 (adaptor related protein complex 3 subunit beta 1)
- ARPC2 (actin related protein 2/3 complex subunit 2)
- MTHFD1L (methylenetetrahydrofolate dehydrogenase (NADP+ dependent) 1 like)
- DOCK5 (dedicator of cytokinesis 5)
- PHF20 (PHD finger protein 20)
- CLTC (clathrin heavy chain)
- SENP6 (SUMO specific peptidase 6)
- CCT3 (chaperonin containing TCP1 subunit 3)
- KDM2A (lysine demethylase 2A)
- PHLDB2 (pleckstrin homology like domain family B member 2)
- PPP6R3 (protein phosphatase 6 regulatory subunit 3)
- SHANK2 (SH3 and multiple ankyrin repeat domains 2)
- POLR2A (RNA polymerase II subunit A)
- RPS21 (ribosomal protein S21)
- CRK (CRK proto-oncogene, adaptor protein)
- WNT2B (Wnt family member 2B)
- EXT1 (exostosin glycosyltransferase 1)
- CDK12 (cyclin dependent kinase 12)
- ASAP1 (ArfGAP with SH3 domain, ankyrin repeat and PH domain 1)
- SMURF2 (SMAD specific E3 ubiquitin protein ligase 2)
- STAU1 (staufen double-stranded RNA binding protein 1)
- LRRC23 (leucine rich repeat containing 23)
- ATP1B3 (ATPase Na+/K+ transporting subunit beta 3)
- ERC1 (ELKS/RAB6-interacting/CAST family member 1)
- CSGALNACT1 (chondroitin sulfate N-acetylgalactosaminyltransferase 1)
- RHEB (Ras homolog, mTORC1 binding)
- EIF4G3 (eukaryotic translation initiation factor 4 gamma 3)
- PRKDC (protein kinase, DNA-activated, catalytic subunit)
- MYL12A (myosin light chain 12A)
- RPS8 (ribosomal protein S8)
- AGAP1 (ArfGAP with GTPase domain, ankyrin repeat and PH domain 1)
- NFE2L2 (NFE2 like bZIP transcription factor 2)
- ANXA2 (annexin A2)
- HNRNPC (heterogeneous nuclear ribonucleoprotein C)
- SRP72 (signal recognition particle 72)
- ATP5F1B (ATP synthase F1 subunit beta)
- BRD2 (bromodomain containing 2)
- MYPN (myopalladin)
- STC1 (stanniocalcin 1)
- COPB2 (coat protein complex I subunit beta 2)
- RPLP1 (ribosomal protein lateral stalk subunit P1)
- MSRB3 (methionine sulfoxide reductase B3)
- CCND1 (cyclin D1)
- BIRC6 (baculoviral IAP repeat containing 6)
- POTEF (POTE ankyrin domain family member F)
- CCT4 (chaperonin containing TCP1 subunit 4)
- UBE3C (ubiquitin protein ligase E3C)
- IGF1R (insulin like growth factor 1 receptor)
- ARL6IP1 (ARL6 interacting reticulophagy regulator 1)
- NPM1 (nucleophosmin 1)
- HLA-B (major histocompatibility complex, class I, B)
- TEAD1 (TEA domain transcription factor 1)
- ZSWIM6 (zinc finger SWIM-type containing 6)
- DNAJA1 (DnaJ heat shock protein family (Hsp40) member A1)
- CAVIN1 (caveolae associated protein 1)
- VCL (vinculin)

Gene list: Tolmetin_NCI-H23
Tolmetin perturbation in NCI-H23 cell line (Tahoe Therapeutics)
